Set: CPC006 RKO 6H-BRD-K54256913-10.0
Species: Homo sapiens
Database: Enrichr library LINCS L1000 Chem Pert
Set type: genes differentially expressed after treatment with a drug or compound
Resource: https://clue.io/

Up-regulated or higher (96):
- SLC27A3 (solute carrier family 27 member 3)
- HNRNPH2 (heterogeneous nuclear ribonucleoprotein H2)
- EI24 (EI24 autophagy associated transmembrane protein)
- COL2A1 (collagen type II alpha 1 chain)
- DNAL4 (dynein axonemal light chain 4)
- DTX2 (deltex E3 ubiquitin ligase 2)
- ADSS2 (adenylosuccinate synthase 2)
- ATG9A (autophagy related 9A)
- GJB3 (gap junction protein beta 3)
- DECR2 (2,4-dienoyl-CoA reductase 2)
- PPWD1 (peptidylprolyl isomerase domain and WD repeat containing 1)
- DTNA (dystrobrevin alpha)
- IGHM (immunoglobulin heavy constant mu)
- ARHGAP33 (Rho GTPase activating protein 33)
- ID4 (inhibitor of DNA binding 4)
- SPICE1 (spindle and centriole associated protein 1)
- ATRX (ATRX chromatin remodeler)
- KRT16 (keratin 16)
- HUS1 (HUS1 checkpoint clamp component)
- FNDC3A (fibronectin type III domain containing 3A)
- HCG4B (HLA complex group 4B)
- PRKCI (protein kinase C iota)
- MPP3 (MAGUK p55 scaffold protein 3)
- HMGA2 (high mobility group AT-hook 2)
- MT1G (metallothionein 1G)
- BTF3P11 (basic transcription factor 3 pseudogene 11)
- NOX5 (NADPH oxidase 5)
- ACVR1B (activin A receptor type 1B)
- BMP10 (bone morphogenetic protein 10)
- ABHD2 (abhydrolase domain containing 2, acylglycerol lipase)
- KRT5 (keratin 5)
- CNOT6 (CCR4-NOT transcription complex subunit 6)
- DMWD (DM1 locus, WD repeat containing)
- NTRK2 (neurotrophic receptor tyrosine kinase 2)
- ARIH1 (ariadne RBR E3 ubiquitin protein ligase 1)
- CORO1A (coronin 1A)
- EHMT1 (euchromatic histone lysine methyltransferase 1)
- CCND2 (cyclin D2)
- EN1 (engrailed homeobox 1)
- PYGL (glycogen phosphorylase L)
- MTMR7 (myotubularin related protein 7)
- CCL5 (C-C motif chemokine ligand 5)
- KIR3DL1 (killer cell immunoglobulin like receptor, three Ig domains and long cytoplasmic tail 1)
- CD44 (CD44 molecule (IN blood group))
- CTRB2 (chymotrypsinogen B2)
- CLDN15 (claudin 15)
- PRNP (prion protein (Kanno blood group))
- MAP2K2 (mitogen-activated protein kinase kinase 2)
- HFE (homeostatic iron regulator)
- PHKB (phosphorylase kinase regulatory subunit beta)
- DSN1 (DSN1 component of MIS12 kinetochore complex)
- KRT31 (keratin 31)
- NOX4 (NADPH oxidase 4)
- CRCT1 (cysteine rich C-terminal 1)
- CAST (calpastatin)
- PPP2R5D (protein phosphatase 2 regulatory subunit B'delta)
- HAVCR1 (hepatitis A virus cellular receptor 1)
- CXCR1 (C-X-C motif chemokine receptor 1)
- TM4SF1 (transmembrane 4 L six family member 1)
- EPOR (erythropoietin receptor)
- YME1L1 (YME1 like 1 ATPase)
- RTN3 (reticulon 3)
- ASB8 (ankyrin repeat and SOCS box containing 8)
- MIS18A (MIS18 kinetochore protein A)
- ABCC5 (ATP binding cassette subfamily C member 5)
- HACL2 (2-hydroxyacyl-CoA lyase 2)
- APOOL (apolipoprotein O like)
- CREB3L1 (cAMP responsive element binding protein 3 like 1)
- EAF2 (ELL associated factor 2)
- ADGRE5 (adhesion G protein-coupled receptor E5)
- DDX31 (DEAD-box helicase 31)
- NCR3 (natural cytotoxicity triggering receptor 3)
- NPR2 (natriuretic peptide receptor 2)
- MAP7 (microtubule associated protein 7)
- BBIP1 (BBSome interacting protein 1)
- FGA (fibrinogen alpha chain)
- ITCH (itchy E3 ubiquitin protein ligase)
- MVB12B (multivesicular body subunit 12B)
- ZNF586 (zinc finger protein 586)
- GNG5 (G protein subunit gamma 5)
- TEX10 (testis expressed 10)
- PNP (purine nucleoside phosphorylase)
- MEIS3P1 (Meis homeobox 3 pseudogene 1)
- VIPAS39 (VPS33B interacting protein, apical-basolateral polarity regulator, spe-39 homolog)
- C1orf35 (chromosome 1 open reading frame 35)
- NBR1 (NBR1 autophagy cargo receptor)
- RGS2 (regulator of G protein signaling 2)
- IL16 (interleukin 16)
- TAFAZZIN (tafazzin, phospholipid-lysophospholipid transacylase)
- HNRNPA3 (heterogeneous nuclear ribonucleoprotein A3)
- HUNK (hormonally up-regulated Neu-associated kinase)
- ANAPC5 (anaphase promoting complex subunit 5)
- ATP2B1 (ATPase plasma membrane Ca2+ transporting 1)
- ODAD2 (outer dynein arm docking complex subunit 2)
- SIGLEC8 (sialic acid binding Ig like lectin 8)
- TAF1A (TATA-box binding protein associated factor, RNA polymerase I subunit A)

Down-regulated or lower (74):
- ZSCAN12 (zinc finger and SCAN domain containing 12)
- CEP97 (centrosomal protein 97)
- PRKAR1B (protein kinase cAMP-dependent type I regulatory subunit beta)
- BAD (BCL2 associated agonist of cell death)
- BMP2K (BMP2 inducible kinase)
- UTP25 (UTP25 small subunit processome component)
- ST6GAL1 (ST6 beta-galactoside alpha-2,6-sialyltransferase 1)
- BRCA2 (BRCA2 DNA repair associated)
- HSPA8 (heat shock protein family A (Hsp70) member 8)
- ABLIM1 (actin binding LIM protein 1)
- MACF1 (microtubule actin crosslinking factor 1)
- CAPRIN1 (cell cycle associated protein 1)
- EIF4EBP1 (eukaryotic translation initiation factor 4E binding protein 1)
- CAPNS1 (calpain small subunit 1)
- BMP7 (bone morphogenetic protein 7)
- PAIP1 (poly(A) binding protein interacting protein 1)
- EIF4B (eukaryotic translation initiation factor 4B)
- SLC5A6 (solute carrier family 5 member 6)
- SMNDC1 (survival motor neuron domain containing 1)
- CDKN1A (cyclin dependent kinase inhibitor 1A)
- NR2E1 (nuclear receptor subfamily 2 group E member 1)
- PLS1 (plastin 1)
- PPP2R5B (protein phosphatase 2 regulatory subunit B'beta)
- DNTTIP2 (deoxynucleotidyltransferase terminal interacting protein 2)
- ITGB3BP (integrin subunit beta 3 binding protein)
- ZYX (zyxin)
- CCNC (cyclin C)
- NPHS2 (NPHS2 stomatin family member, podocin)
- NAP1L1 (nucleosome assembly protein 1 like 1)
- CPNE6 (copine 6)
- CDC45 (cell division cycle 45)
- ASGR2 (asialoglycoprotein receptor 2)
- RBPJ (recombination signal binding protein for immunoglobulin kappa J region)
- TCERG1 (transcription elongation regulator 1)
- ATP2B2 (ATPase plasma membrane Ca2+ transporting 2)
- GZMB (granzyme B)
- NMT1 (N-myristoyltransferase 1)
- ERC2 (ELKS/RAB6-interacting/CAST family member 2)
- COL4A3 (collagen type IV alpha 3 chain)
- CEP83 (centrosomal protein 83)
- CRB1 (crumbs cell polarity complex component 1)
- SLC35F6 (solute carrier family 35 member F6)
- IFNA2 (interferon alpha 2)
- MSX1 (msh homeobox 1)
- ADRB2 (adrenoceptor beta 2)
- CEP85 (centrosomal protein 85)
- EHD3 (EH domain containing 3)
- YRDC (yrdC N6-threonylcarbamoyltransferase domain containing)
- RPL28 (ribosomal protein L28)
- APOC4 (apolipoprotein C4)
- AMPH (amphiphysin)
- ESRRA (estrogen related receptor alpha)
- ATP2C1 (ATPase secretory pathway Ca2+ transporting 1)
- TBC1D9B (TBC1 domain family member 9B)
- TIMM9 (translocase of inner mitochondrial membrane 9)
- ACO2 (aconitase 2)
- STX1A (syntaxin 1A)
- ZNF862 (zinc finger protein 862)
- HDAC6 (histone deacetylase 6)
- CYB561D2 (cytochrome b561 family member D2)
- DDX10 (DEAD-box helicase 10)
- ACBD3 (acyl-CoA binding domain containing 3)
- BAZ1B (bromodomain adjacent to zinc finger domain 1B)
- FLT1 (fms related receptor tyrosine kinase 1)
- YWHAE (tyrosine 3-monooxygenase/tryptophan 5-monooxygenase activation protein epsilon)
- AAK1 (AP2 associated kinase 1)
- BBX (BBX high mobility group box domain containing)
- NPHS1 (NPHS1 adhesion molecule, nephrin)
- PSMA7 (proteasome 20S subunit alpha 7)
- CYP3A43 (cytochrome P450 family 3 subfamily A member 43)
- SYDE1 (synapse defective Rho GTPase activating protein 1)
- PLXNA1 (plexin A1)
- FASTKD5 (FASTK mitochondrial RNA regulator 5)
- SLF2 (SMC5/6 complex localization factor 2)
